# CPC007 HA1E 24H-BRD-K15467014-10.0

Organism: Homo sapiens
Source: Enrichr library LINCS L1000 Chem Pert
Set type: genes differentially expressed after treatment with a drug or compound
Resource: https://clue.io/

Up-regulated or higher (46):
SEC61A2 OR10J1 TNK2 HNRNPDL NOTCH1 SYNE3 CHRDL1 ASAP2 PGGT1B ST3GAL6 PGRMC1 BATF CLPX PCNA CRISP3 B3GNT1 CA12 TG CRYGC CRYGB DSG2 CDC42 GNG5 ABCC3 TMEM97
ARHGAP28 IFT122 CACYBP MAPRE3 ANXA2P1 BAZ2A ITGA2 NAXD PRKX PNLIPRP2 NR2F6 GOLGB1 ARHGAP12 CBFA2T2 FBXO24 DPF2 ITGB3 GNA15 CMAS ZNF862 SPEN

Down-regulated or lower (37):
ABCG1, ADCK2, ALDH3B1, ANO1, ANXA11, AP1M2, ARL4C, ATF7IP, ATP2A3, ATP6V1C1, CALM1, CBX8, CDC14A, CDC40, CEP135, COLGALT2, CTTN, CYP51A1, DCAF6, DNAJC6, DRAM1, DRAP1, FERMT2, GRIP2, GUF1,
HTT, KRIT1, LIMK1, LSM14A, NOSIP, NR2E3, PAH, PTGDR, PVALB, PVR, XBP1, ZNF10
